GPR39 knockdown 96h HT29
Homo sapiens, Enrichr library L1000 Kinase and GPCR Perturbations

Set type: genes differentially expressed after knockdown, knockout, mutation or overexpression of the named gene
Resource: https://clue.io/

Up-regulated or higher (300):
ABCA2, ABCC10, ABCC3, ABCC9, ABR, ACSBG2, ADAM20, ADAM3A, ADGRL1, ADGRL3, ADRB1, AKAP3, ALCAM, ALDH1L1, ANKRD13C-DT, ANKRD36BP2, AOAH, ARHGDIG, ARL14, ASH1L, ATG14, ATOH1, ATXN3L, BCL10, BEGAIN,
BICDL1, BIRC3, BMP8B, BRAF, C1orf50, CA8, CABIN1, CABP5, CACNA1D, CACNB4, CACNG5, CAPN11, CBARP, CCDC181, CCT3, CD4, CD63, CDK10, CDK5RAP2, CDKL1, CDKL5, CDX2, CIRSR, CKLF, CLMN,
CNGB3, CNTFR, COL6A2, COL7A1, CPLANE2, CPSF4, CSNK1D, CTC1, CTIF, CUEDC2, CYRIA, DAPK2, DDIT4, DDX27, DESI1, DGKZ, DIAPH2-AS1, DIAPH3, DNAH2, DOC2A, DOCK3, DOCK6, DOK2, DRICH1, DUSP6,
EAPP, EBI3, EFCAB6, EIF2D, EIF4E, ELK1, ELOA, EP300, ERC1, ERCC1, ETV2, ETV7, FAM162A, FAM174B, FAM193A, FARP2, FBXO24, FBXO4, FBXO46, FJX1, FKBP15, FLJ13224, FOSL2, FOXD3, GBF1,
GEMIN7, GEMIN8, GIMAP4, GM2A, GNG12, GOLGA6A, GPR35, GPR6, GPR65, GRIA1, GRIA3, GRIN2C, GRIN2D, GRM7, GRTP1, GSC2, GSTM4, GTPBP1, H1-3, H1-5, H2AC13, H2AC17, H2BC15, H3C1, H3C2,
H3C3, H3C7, HECW1, HES2, HNRNPUL1, HOMER2, HOXD9, HPCAL1, HPCAL4, HTN1, HUWE1, IDUA, IFNA2, IFNA21, IFNA6, IKBKB, IL5, ITGA2B, ITPR1, KCNA2, KCNQ3, KCTD3, KHNYN, KIF24, KIF5C,
KIR3DX1, KLHL36, KMT2D, KRT35, LAS1L, LCOR, LMX1B, LOC100287590, LPCAT3, LRP5, LUZP1, LUZP2, LY6E, MAP2K3, MAP3K7, MAPK8IP3, MARF1, MCF2, MED25, MED28, MGAT5, MMS19, MTSS2, MUTYH, NAA50,
NACA2, NECTIN1, NEUROG3, NFYC, NIPAL3, NOP14-AS1, NOP16, NPC1L1, NPDC1, NR2E1, NSD3, NUP133, OAS1, OGDH, OR7C1, P2RY1, P2RY2, PAK4, PBX2, PCNX2, PCYT1B, PDPK1, PELP1, PFKFB4, PHF24,
PI4KB, PIDD1, PISD, PLEKHG6, POLI, POLR2J, POLR3B, PPIP5K1, PPP1R26, PPP4C, PRKAA2, PRKAR2B, PRO2012, PRODH, PRUNE1, PRY, PSAP, PSG1, PSMD5, PTCH2, PTGDR, PVT1, PYHIN1, QSOX1, RBFA,
RBM34, RDH8, RPA4, RPL13, RPL18, RPL19, RPL3, RPS12, RPS2P45, RPS3, RRN3, RTEL1, RUNX2, RUSF1, SART3, SCAF4, SCARB1, SCN10A, SIRT6, SIX5, SLC12A4, SLC1A3, SLC22A2, SLC25A4, SLC7A10,
SLURP1, SMG6, SNRPD2, SNU13, SPRED2, SSH1, STAM2, STK4, STRN, SYT12, SYTL2, TAS2R14, TBX6, TDRD1, TEX13A, TF, TFIP11, TIAM1, TIPARP, TLR8, TMEM63A, TNFRSF9, TNFSF10, TNP2, TRAF3IP2,
TRAPPC6A, TSC2, TSPAN9, TUBB1, TUBB7P, TYW2, UBR2, UNC5C, VARS1, VPS53, VPS8, WTAP, WWOX, ZBTB7A, ZIC4, ZNF155, ZNF224, ZNF254, ZNF337, ZNF446, ZNF484, ZNF518A, ZNF79, ZNF814, ZSCAN32

Down-regulated or lower (300):
TRADD, NPFF, METTL16, RWDD2B, THEM6, LYL1, HTR6, ABCB11, MAP2K4, FNDC8, KPNA5, ARMC7, LSM14A, PIWIL2, STK3, MEFV, HIVEP3, DCX, CUL5, NSD2, MRPS16, GMEB1, GSTT4, BMP5, COPS7B,
IFNA10, DNA2, TEX12, ZNF253, CIB2, CLUHP3, RCN3, SIRT5, HUS1, NOP56, RPLP0, AKIRIN2-AS1, TP53, REV1, WSB2, ATF6, HDGFL3, TRMT44, KRR1, DUS4L, CCDC86, ZFP37, DONSON, GNAS, RPL27,
SPATS2, ZNF835, RBMS2, FUT5, RPS15, CDC14A, HYDIN, GNPDA1, HNF4A, ZNF287, MEN1, TGFBR1, CIITA, MYOZ3, TIA1, ZBED8, PUS3, CCL16, NFYA, FLJ20712, IQCH, RPL32, SCAMP4, RB1, EXOSC9,
CHST8, SS18, BLOC1S1, SNTB2, PCYT1A, DSC3, CDK4, KRTAP5-8, DRD2, NACA4P, OR7E156P, HNRNPA3, LRRC20, TP53AIP1, SLC22A14, CAB39, OPHN1, CEBPB, CACNG4, PAOX, PLAGL2, RITA1, NDFIP1, ANKRD2, CNN2,
MCMBP, CDC37L1, HLA-DOB, H2BC14, TEX261, LARP1, MBOAT7, EPHA3, SCN7A, MMP16, PPFIA2, PACSIN3, NHLH2, GOLT1B, NLGN3, NR1I2, MAGEA11, FGF12, KIDINS220, CENPM, CEP43, EGOT, LRRC49, CYB5B, ATP2C1,
UBE2W, VPS33A, KCNQ4, SHH, COG2, GFRA2, MYL10, HOXC11, ZBTB5, POU3F2, LAMP2, NUP160, FAM174C, ZSWIM1, HLA-DOA, TUBGCP4, TMEM214, GP6, CRYGB, RPS21, RDX, PPP2R2D, UPK3B, GON4L, TTBK2,
MXD3, HMGN5, SREK1, HMGB2, LPAL2, ANKS1B, CA5A, NPHP1, HADH, OSBPL7, PAH, FKSG49, SMCHD1, E2F8, ADAMTS7, UBE2D2, GRK1, MCM5, DND1, ZNF813, HLA-DRB6, SUZ12, CDKN2A, PNLIP, CCT8L2,
GALR2, OSBP, IFT52, F2RL1, EPHA5, RCC1, TBX4, REEP5, DIO1, ZNF234, GABRR2, PPP1CB, FOXL1, MYD88, TES, GJC2, MYO7B, DNMT3L, DNAAF8, ERC2, TPST1, PURG, H4C11, YIF1B, MASP2,
SLC29A2, ABCG4, STAT2, DCK, UBE2B, STMN1, SLC30A5, ZNF324B, ARHGAP45, TARDBP, LGALS14, PLSCR3, ERBIN, CLBA1, MYCNOS, CCDC15, RIMS1, VWA7, RGR, LOC100506571, TSSK1B, FOLH1B, GALR1, NDUFAF4, PRDX6,
MLLT10, ECSIT, MTMR12, F2RL3, CTNNBL1, RPLP1, TMEM14A, SSX5, RCAN3, SPN, UTRN, POPDC2, RGSL1, RAD51B, ABCD4, ZNF205-AS1, MPI, SLC12A9, SORBS3, GGTLC2, AIMP2, STK32B, FRK, THAP12, MCM7,
DARS2, TMEM47, CCDC81, MGMT, TFAP4, REM1, KCNJ6, PPP4R4, GAS2, FDX1, UTF1, MADCAM1, SGK2, NOL10, UCHL3, CYREN, COBLL1, JPT2, CDADC1, ETAA1, FBP2, NDUFB6, CAV2, BCCIP, ACADL,
LOC257152, ATP5F1D, RNF32, NDUFB4, EPB41L5, HYAL3, SLC11A2, TMEM223, FAAP100, CYTH3, CCDC121, MTHFR, CHRNA2, TLL2, FAM204A, PPP3CB, DUX1, CTRL, SAA3P, RPS18, DNAAF11, IL22, DZANK1, FRMD8, ZKSCAN5
